Organism: Homo sapiens
Source: Harmonizome dataset LINCS L1000 CMAP Signatures of Differentially Expressed Genes for Small Molecules
Set type: small molecule perturbation
Association: gene-small molecule associations by differential expression of gene following small molecule perturbation
Measurement: gene expression by L1000 assay

Increased expression (28):
1060P11.3, AGRN, AMIGO2, ANXA4, ARL4C, CPA3, FNBP1, GBP2, ISYNA1, JAG1, LITAF, MDFIC, MXI1, MYC, OBSL1, POU2AF1, SORL1, SPON1, STON1, TFAP2A, TFDP2, TM4SF1, TPM2, VIM, WT1,
YPEL5, ZFPM2, ZSCAN31

Decreased expression (18):
AKAP12, ANXA5, CXCL8, DDX21, DNAJB1, FABP5, GUCY1A1, HSPA1A, ID1, IL13RA2, LMO4, MT1M, NPR3, NPY, PRDX2, RRS1, SLC27A2, ZNF91

Gene set: BRD-K68191783_-666_MCF7_6.0_h_10.0_um
